Organism: Homo sapiens
Source: Harmonizome dataset LINCS L1000 CMAP Signatures of Differentially Expressed Genes for Small Molecules
Set type: small molecule perturbation
Association: gene-small molecule associations by differential expression of gene following small molecule perturbation
Measurement: gene expression by L1000 assay

Increased expression (39):
- 1060P11.3
- AARS1 (alanyl-tRNA synthetase 1)
- AKR1C3 (aldo-keto reductase family 1 member C3)
- DDIT3 (DNA damage inducible transcript 3)
- DDIT4 (DNA damage inducible transcript 4)
- DDX3Y (DEAD-box helicase 3 Y-linked)
- DKK1 (dickkopf Wnt signaling pathway inhibitor 1)
- FOXO3 (forkhead box O3)
- GARS1 (glycyl-tRNA synthetase 1)
- HERPUD1 (homocysteine inducible ER protein with ubiquitin like domain 1)
- HMOX1 (heme oxygenase 1)
- IGFBP4 (insulin like growth factor binding protein 4)
- IGHD (immunoglobulin heavy constant delta)
- IGKV1-5 (immunoglobulin kappa variable 1-5)
- IGKV4-1 (immunoglobulin kappa variable 4-1)
- KCNK1 (potassium two pore domain channel subfamily K member 1)
- KDM5D (lysine demethylase 5D)
- KYNU (kynureninase)
- LAMA3 (laminin subunit alpha 3)
- LAMP5 (lysosome associated membrane protein 5)
- MGP (matrix Gla protein)
- NEAT1 (nuclear paraspeckle assembly transcript 1)
- NRIP1 (nuclear receptor interacting protein 1)
- NTRK2 (neurotrophic receptor tyrosine kinase 2)
- PCK2 (phosphoenolpyruvate carboxykinase 2, mitochondrial)
- PIK3R1 (phosphoinositide-3-kinase regulatory subunit 1)
- PRNP (prion protein (Kanno blood group))
- PSAT1 (phosphoserine aminotransferase 1)
- PSD3 (pleckstrin and Sec7 domain containing 3)
- PTGDS (prostaglandin D2 synthase)
- RARRES1 (retinoic acid receptor responder 1)
- RNASET2 (ribonuclease T2)
- RPS4Y1 (ribosomal protein S4 Y-linked 1)
- SERPINA1 (serpin family A member 1)
- SLC38A1 (solute carrier family 38 member 1)
- SLC7A11 (solute carrier family 7 member 11)
- SQSTM1 (sequestosome 1)
- TSC22D1 (TSC22 domain family member 1)
- TSC22D3 (TSC22 domain family member 3)

Decreased expression (3):
- CEACAM6 (CEA cell adhesion molecule 6)
- TCF4 (transcription factor 4)
- XIST (X inactive specific transcript)

Set: BRD-K10705233_GW405833 hydrochloride_HT29_6.0_h_40.0_um
